GZMH
Homo sapiens, Harmonizome dataset LINCS L1000 CMAP CRISPR Knockout Consensus Signatures

granzyme H (cathepsin G-like 2, protein h-CCPX). The protein encoded by this gene is a member of the granzyme family. Members of this family are highly conserved serine proteases that eliminate transformed cells and virus-infected cells. This protein, which has chymotrypsin-like activity, has a preference for bulky aromatic amino acids at the P1 position and for acidic residues at the P3' and P4' positions. This protein is reported to be constitutively expressed in NK cells and may play a role in the cytotoxic arm of the innate immune response by inducing target cell death and by directly cleaving substrates in pathogen-infected cells. Alternative splicing results in multiple transcript variants that encode different protein isoforms. [provided by RefSeq, Jul 2012] (NCBI Entrez Gene Database, 2999)

Link: https://ncbi.nlm.nih.gov/gene/2999
Set type: gene perturbation
Association: gene-gene associations by differential expression of gene A following perturbation of gene B
Measurement: gene expression by L1000 assay

Increased expression (250):
IKBKE PBX1 RAD23B MMP12 FIS1 PGD WDR7 RHOB LTF LGALS13 ALDH1A1 PKIA CXCL10 AKR1B10 SCD5 CDCA4 SERPINA3 ANXA6 SRSF1 PAN2 CAV2 TBX3 COMMD10 RUFY3 MGP
TNC TSPAN7 S100A8 ANXA3 ID3 KIF20A CD2 GSAP PLOD2 ID1 CXCL9 LYZ LEF1 GZMA IL13RA2 GSTM2 KIF1B TXNDC9 CDH3 DNAJA3 TLK2 TADA2A ITGAE CD48 BEX1
HNRNPA1 METRN CNTNAP2 PRMT1 HMGB1 PLA2G2A LMNB1 NHERF1 SRP72 TCF4 GIMAP5 SPARC SLC16A1 XIC ADAMDEC1 NCAM1 MNDA THYN1 SOX11 ATP5MC2 LMO3 CD200 CCNA2 MYO5C GSTM1
HHEX MRPL42 TAF15 NTRK2 SLC5A6 CSGALNACT1 GPA33 LTB CHPT1 CEP55 HIRA DDR2 COPS4 IL27RA PDIA3 CCR5 TRIB3 PLCG1 CXCL13 LTA4H GRK5 SVIL MPO CASD1 GANAB
CDC42 NUCKS1 FOXE1 SCARB2 MTARC1 CLCA4 MDFIC DLG1 SNX5 ACTB ELP1 PLPBP DLST GET1 NUP37 CSRP3 TMEM135 HBB OLFM4 HPF1 CDS1 CWH43 CCNE2 DLD LXN
PFDN5 LIMA1 CST3 CD3D ESD NRN1 PRPF19 FOXF1 C1QA SMAD4 HSPB1 SLC26A2 DUT KRCC1 NMB DUOX2 ELAVL1 CANX PDAP1 CPA3 ADAM19 OPHN1 PRDX2 CD163 MS4A6A
CD177 NPC1 CCL19 TXNL1 SAP30 SRSF5 MSL1 PTCH1 TNKS2 COQ2 IGFBP5 TMEM106C MEX3D EML4 TMEM243 RCHY1 HLA-DPA1 NME4 COMMD8 SSX1 BAZ1B CD27 GIMAP4 ERLIN2 TRMT5
CETN2 SELENOT RTN1 TIA1 LUM VBP1 AKAP12 ATP8A1 CS FABP4 CDK14 CAND1 SPTLC1 CLEC2B SEPHS1 NCAPH IL2RG FERMT1 GZMB FGF13 CTSZ PARM1 PUM2 FGL2 NAV2
CNN3 CXCR4 HSPG2 BCL11B COL1A2 FOCAD SNCAIP GNA13 SULT1B1 FLT1 NR2F2 DPYSL3 APOBEC3B DBF4 IL18 GZMK AIM2 ANP32A MTARC2 AIMP1 NDUFS4 NSMCE4A UIMC1 ERH IL2RB
ANOS1 LAIR2 NDFIP1 ETS1 MTUS1 LAMA4 CD247 CAV1 G6PD IL32 FGFBP1 PCBP2 GABRE UBE2N TLE4 TMSB15A PSMA3 RAB32 STOM SMC2 PFN2 PDSS1 MMP2 C1R IDH3A

Decreased expression (250):
ADO, DSP, TNNT1, SCGB2A1, TIMM22, AOC1, IER5, ECM1, ANPEP, EMX2, MFAP3L, KRT19, PROM1, HSPA2, RAMP1, SSBP2, CXCL14, CALB1, HSPA1A, GPR137B, IFI6, LY6E, AQP3, SCGB1D2, FOLR1,
MGLL, SERPINB2, CYP1B1, QPRT, ASS1, GPNMB, IL1R1, AHR, AMDHD2, COMP, PFKFB3, CRYAB, NEU1, SPON2, NT5E, WT1, DPP4, KRT23, F2RL1, ANXA4, INAVA, RAB11FIP1, KLK5, RAB40B, ELF3,
QPCT, EPCAM, MT1F, BIK, STXBP2, LAT2, ADAT1, APOD, ZMAT3, MUC16, NPIPB3, SERPINA5, SPINT1, PERP, OAT, SCGB2A2, IPO13, DEFB1, EPS8L1, MEIS1, SPRED2, IRF7, MFAP5, AGTR1, FTH1,
PENK, MDK, HS2ST1, KRT14, SYBU, SEZ6L2, PPP1R16B, PLXNB2, RTN2, GADD45A, FXYD2, PBLD, RNASE1, SLC3A1, MVP, DPEP1, PLAAT3, CTSD, DDX21, CD7, DOK5, IRX5, PRSS8, SST, DNAJC12,
CRISPLD2, OBSL1, IL6R, VTCN1, JMJD1C, MMP19, OPLAH, LCN2, BRD4, ADAMTS1, SWAP70, SLCO4C1, RIPK4, GRB7, E2F2, HMGA1, LAMP5, GMPR, DDX3Y, OSR2, IGLL1, ZNF395, TPM2, OXTR, ENPEP,
FGFR1, EYA2, MICAL2, THBS3, MX2, AHNAK2, EIF4E2, CDR2L, MMP7, PPP1R3C, INHBA, PHACTR1, THBS1, GSTP1, DAXX, ASRGL1, AMIGO2, SKAP2, BCAT2, SLC39A4, CLDN10, LMO2, VEGFA, ARSL, COG7,
GPX7, RBM47, KCNE4, CFB, TNFRSF10B, PECR, PHLDA2, CSNK2B, ALDH8A1, EPS8L2, NFE2, ELF4, HDLBP, MAFG, MT1X, GABRP, HTRA1, SEMA5A, DEGS1, TNFAIP6, SEPHS2, CRISP3, PLLP, CDH16, BBOX1,
ANKRD11, KLK7, CTSA, NPAS2, BPHL, CLEC3B, CX3CR1, ARHGAP29, MAFB, SKIC2, MUC1, SLIT1, REG1A, SSPN, GPRC5B, RAB9A, TGFBR3, NPR1, GNG5, IGFBP6, ADGRG2, STC2, MAST4, SLC34A2, FDPS,
TUFT1, SPATA20, COQ8A, CKM, GARS1, PIK3CA, EIF1AY, CDKN1A, SQSTM1, HMOX1, PPP1R1A, TES, GMDS, WDR91, PDGFD, RRAS2, S100A11, EEF1A2, PABPC4, VCAM1, H2AC6, PLK1, EPYC, PXDC1, ZFP36L1,
ZGPAT, LYPD1, EGR2, PHLDA1, LIMK2, SMAD3, PCOLCE2, OLFML3, NRBF2, MX1, CTSF, REL, PPP2R3A, SEL1L3, AAMDC, EGR3, KLK11, CLIC1, GRK2, HOMER1, TRPM4, FOSL2, RAP1GAP2, ISYNA1, TRAPPC6A
